# Cell-essential genes in OAW28

Organism: Homo sapiens
Source: BioGRID ORCS
Library: Avana (CRISPRn, knockout, Cas9)
Format: Pool, negative selection
Genes scored: 17670
Analysis: CERES
Hit criterion: Score.2 (FDR) < 0.05
Study: Meyers RM (2017), PMID 29083409

To identify gene hits at an FDR < 0.05, ORCS estimated FDRs for the CERES Avana dataset using customized gold-standard positive and negative sets of genes. The custom positive set included genes essential in at least 90% of cell lines in both the CERES Avana dataset (PMID:29083409) and the 10 lines included in Bertomeu et al. (PMID:29038160). The custom negative set included genes essential in zero cell lines from one of the two datasets and in <=10% of the other dataset.

Hits (2104):
RAN, POLR2L, PSMB6, PSMA3, EEF2, PSMD7, POLR2J, TXNL4A, CDC123, PSMA6, CDK7, BUB3, FARSB, CDC45, SNRNP200, PSMB3, LSM2, MMS22L, RPS13, SBDS, AIRIM, PSMD14, COPB1, PMPCB, DPAGT1,
RRM2, PAFAH1B1, DONSON, SNRPD1, CRCP, PCNA, RFC2, SNRPA1, TBC1D3C, VPS25, RPAIN, ETF1, SF3B5, AFG2B, SPC24, NIP7, AARS1, KIF11, KIF18A, NUP43, PSMA1, CDC23, CHAF1B, RPL23, WEE1,
RUVBL1, POLR1C, RPL37, NCAPG, SRSF7, RRM1, UTP4, SF3A1, CPSF4, POLR3A, SARS1, SNAPC5, GINS2, LRR1, ZMAT2, LUC7L3, DBR1, PRPF8, RNGTT, DDB1, GEMIN5, POLR2I, SFPQ, PPWD1, SNAPC1,
ESPL1, RPS20, PRELID1, RNPC3, KPNB1, ZNHIT2, SDE2, HNRNPK, SS18L2, POLR2A, RPS11, RPA1, SNRPE, UTP15, POP5, RPL12, ATP6V0C, CHMP6, CDC27, NCBP2, COPS6, WDR43, CDCA8, PSMA4, EIF2S1,
MTREX, CDC16, TRMT112, CENATAC, ZPR1, DHX33, POLR3H, MED11, CDC5L, HAUS1, POLR2B, TSR1, RPL4, RBM22, ANKLE2, TOP2A, TANGO6, POLR3B, RACK1, SF1, XAB2, CDK1, YARS1, POLE2, EXOSC8,
CHAF1A, MIS18A, DNAJC17, HYOU1, RPL10A, SRSF2, DTL, BUB1B, SLC39A7, RPS19, CLTC, RPL18, NUDT21, SOD1, CIAO3, CCT3, RPL9, TIMM10, COPG1, MED30, CENPW, IMP3, INTS9, ATP6V1A, RSL24D1,
VCP, LSM7, GSPT1, TRNT1, RPS29, POLR2E, SNRPF, MCM7, CDC20, SMU1, DYNLRB1, PSMA5, YARS2, SNRPD2, ATP6V1F, SF3A2, DDX49, POLD3, CCT4, PHF5A, PRPF19, PSMB4, LONP1, PSMB5, PFDN2,
DHX8, TTC27, POLR3K, RFC3, INTS11, CTCF, BUD23, DHX37, FAU, FBL, YJU2, URB1, PPP2R1A, EIF3E, RPL19, DDX41, TUBB, ARIH1, GPN2, INTS3, SNAPC2, ARMC7, XRN2, CCNA2, TAMM41,
ATP6V0B, CIAO1, SRFBP1, MTOR, RPS6, KANSL3, NUP93, SF3B1, PELP1, PMPCA, ORC6, DDX56, XRCC6, PSMA2, ELP5, RBM39, MAD2L2, WDR82, UBL5, GTF2A2, ELOB, PPP1R15B, CHMP2A, HSPA9, GINS1,
WDR18, RPL7, HSPE1, BUD31, PSMG4, MCM5, CDC7, HNRNPH1, PFDN1, SUPT5H, GTF2B, NARS1, ATP2A2, SF3B4, RAE1, PCBP2, UBTF, RPA2, SRSF3, MTBP, WBP11, UBE2N, RUVBL2, PLK1, NEDD1,
AURKA, PWP2, CHEK1, PUF60, OSGEP, PSMA7, RACGAP1, XPO1, EIF3A, TUBGCP2, TICRR, UBE2M, ALG2, RPP40, RPS16, SUPV3L1, ANAPC11, RPLP0, SEC61A1, TRAIP, RRP12, SUPT6H, BIRC5, PDCD11, NIFK,
U2AF2, RPS9, PSMC2, TCP1, NFS1, LTO1, ELL, RBM25, MASTL, CARS1, MED8, KARS1, WDR75, CENPK, PRPF31, PRMT5, MARS2, EXOSC6, TXN, RPS17, SAE1, THOC1, AFG2A, MAK16, RPL11,
POLR2D, TRIAP1, SNU13, DAD1, TARS1, NDC80, PRPF38B, EIF3G, DHDDS, CSNK2B, NOC3L, NOL10, SNAP23, PSMC5, DUT, DHPS, ZBTB11, BRF2, ERH, NUP85, EIF3H, EXOSC10, NUF2, ZNF830, TBCC,
GRPEL1, SEC13, GPN1, EIF3B, GPN3, DPH3, NOP58, DYNC1I2, SNRNP70, PAM16, SRSF11, CSTF1, UBR4, DYNC1H1, RPP21, TRRAP, SCAP, SSU72, CLNS1A, DNM2, THOC7, HAUS5, NSF, RPN1, RPLP2,
CFAP298, TBC1D3H, NUP133, MARS1, RPS3, PRPF38A, RABGGTB, TBCA, PHAX, ARL2, CLP1, POLE, SEH1L, ARCN1, RPL31, RPS28, CPSF1, SF3B3, CDT1, TAF6, PRC1, TRAPPC1, PELO, KIF23, RPL8,
PDRG1, CTDP1, TBCB, TRAPPC4, SAP18, SNRNP25, PCBP1, SON, SOD2, EIF2B3, EXOSC4, LSM8, SRP14, ALG11, THAP1, NOC4L, COPS4, DDX10, CKAP5, PSMD4, KIN, UTP20, SAP30BP, AFG3L2, UTP3,
HINFP, SNRPB, INTS1, COPS5, ANAPC4, CHERP, COG3, DDX54, ISY1, POLR1A, CIAO2B, EPRS1, WDR77, CNOT3, PHB1, SLC7A6OS, GTF3A, TOMM22, TIMELESS, TINF2, PRIM1, CAPZB, NPLOC4, EIF3CL, PSMG1,
ISCU, ZMAT5, SBNO1, SF3B2, ZBTB35, MRPL21, SMG6, NSMCE3, COPB2, NUP88, ECD, RPS15A, NACA, CDK2, CUL1, RPAP1, TONSL, SMN2, HARS1, RPL5, WDR5, HNRNPC, MRPL57, RPP30, EFTUD2,
ELP3, PFDN6, ANAPC2, RPL32, COPA, SNAPC3, INTS5, WDR12, AURKB, CDC6, SLU7, SENP6, GPS1, TERF2, PSMD3, METTL16, GINS3, VPS13D, VARS1, GUK1, ACTL6A, SRP72, SRBD1, POLR1F, SRSF1,
GARS1, USP36, IPO11, POLR2G, YKT6, PSMD6, COPS3, UPF2, TUBG1, SOCS3, RPL36, SNRPC, RAD21, TOMM40, TOPBP1, POLR2C, MIS18BP1, RBBP5, HEATR1, PPIL1, RFT1, ATP6V1G1, RPL27, DDX55, UPF1,
ESF1, HDAC3, USP5, DHX15, TSG101, RPS8, ACTR2, NEDD8, RPS27A, PRPF6, RPS25, RAD9A, CACTIN, EIF3M, MED26, RBM48, SNRNP27, ATP5F1D, PPP1R8, CRNKL1, WDR74, KRR1, PMF1, DCTN6, PTPN23,
NOL9, RPL14, GTF2E1, SNW1, ST20-MTHFS, FCF1, SCFD1, IPO7, MDN1, U2AF1, PSMD13, ROMO1, IK, DMAP1, RCC1, VHL, MCM2, UBR5, EIF1AD, ALDOA, RPL27A, BYSL, MED9, POLR3F, MRPL33,
SYF2, RPS24, NAPA, PSMC3, CWC22, PSMB2, PHB2, LETM1, ATP5ME, DTYMK, LSM3, IMP4, CENPH, RPL26, RBM14, VMA22, HNRNPM, RSL1D1, CENPN, MRPS11, BORA, POLD1, RBM17, MRTO4, EMC3,
PRELID3B, CINP, KCMF1, RPL3, RAD17, EIF4G2, NOB1, NMT1, PPP2CA, SIN3A, DDOST, NOP10, EIF2B4, LYRM4, SPOUT1, POLR1B, ALG1, BDP1, SPC25, BMS1, AQR, TNPO3, NOP9, SMC3, SMARCB1,
CUL2, IARS1, NOP2, RPL13, MNAT1, WDHD1, TUT1, INTS7, GOSR2, DNAAF10, THOC5, RTF2, BCLAF1, PAK1IP1, ACTR8, RPS12, OIP5, PPIL4, TAF1C, RBM19, TRAPPC11, PSMG3, FOXD4, YPEL5, NOP14,
PRMT1, EIF2B2, POLR2K, CCNH, METTL14, GPX4, NOP56, RIOK2, EIF3D, COPZ1, SMG1, MED1, RNMT, KRI1, RPL7A, IARS2, H3C15, EIF5, MRPS21, WDR55, RPP14, EIF5A, CHCHD4, GRB2, RMP64,
H2BC11, MMS19, NOP16, EMC1, UBA2, TIMM13, PPP1R2, ECT2, EIF3F, SSRP1, SMC2, ALG14, NAA15, UFD1, HAUS6, ILF2, SEPSECS, BCL2L1, PRPF40A, SYMPK, BRIX1, DARS1, PPP1R11, CDIPT, SNRNP35,
EIF4A3, EMC7, RPL17, WNK1, MRPL4, URI1, FMC1-LUC7L2, PCID2, TOP3A, GTPBP4, SNRPG, RRN3, RPAP3, NUS1, PPA1, TPX2, RPL37A, FNTB, CHD4, RBM8A, TTI2, CCNB1, QARS1, DDX47, SLC25A28,
ARGLU1, TTC1, RPS3A, YJU2B, CTNNBL1, USP8, NCBP1, NAT10, GEMIN4, ERCC2, MTPAP, RPL24, PPP1R7, FIP1L1, GEMIN6, STX5, PAXBP1, DNM1L, ELP1, RFC5, INTS4, NELFB, SRP54, VIRMA, PSMD2,
NUP98, KTI12, ABCE1, NAPG, NRDE2, CCT2, ATP5MF, TRAPPC3, GAPDH, EP400, RPS18, GBF1, COPS8, NAA50, RPA3, SHQ1, SNRPD3, EIF3I, SRP19, EBNA1BP2, PSMG2, MED4, SART1, HNRNPL, HSPA5,
PPP1R12A, CNIH4, PSMD1, SEM1, ESS2, NLE1, ACTR6, MYC, RABGGTA, ELP6, MIS12, POLR3D, MRPL10, GTF2E2, ELAC2, RPL38, VPS37A, CIAPIN1, RPS15, NRBP1, WARS1, ATP5F1E, FBXO5, NAE1, CDK9,
HSPD1, SMC4, MYBBP1A, PABPN1, CMTR1, GNB1L, CSE1L, TRAPPC8, GNL2, PSTK, DCTN5, ATP6V1E1, PSMD12, NHP2, TMED7, RPL34, RNF168, EFL1, SASS6, GTF2H1, TXNRD1, DDX42, MRPS34, ZW10, SEC61G,
TP53RK, ICE1, TPR, UBA3, GTF2H4, FERMT2, NCAPD3, ANAPC5, HYPK, TFIP11, DDX24, EXOSC9, PCF11, KDM2A, DSN1, PAF1, EIF4E, RRS1, KAT8, UTP23, EWSR1, CPSF2, CCDC86, SPCS3, WDR7,
COPS2, MFAP1, PSMD11, GAR1, ORC1, U2SURP, COX7C, USPL1, MRPS23, TIMM44, PNPT1, LSM6, ILF3, EEF1A1, PPP1R10, TUBGCP5, PPP4C, TACC3, TBCD, RPS5, SNF8, DDX18, ANAPC1, EIF6, ATP5F1B,
MAGOH, HARS2, SKP2, PI4KA, RAD51, EEF1G, NSA2, ATP5PO, PLRG1, NMD3, CSTF3, EXOSC2, NXF1, TAF7, RPS14, TSPYL5, RNF8, HJURP, PRRC2A, SMNDC1, BARD1, MCM3, HNRNPU, OTOP1, PPAN,
MAD2L1, TMEM258, YY1, NUTF2, INTS10, NUBP2, RPL35, UBE2I, PREB, HAUS4, RPN2, INTS6, CYCS, MCM3AP, UBC, NPAT, RNF4, MED17, MRPS6, RBM28, POLR2H, EXOSC1, NOL6, RPS23, IPO13,
PPP6C, POLD2, SRRM1, RNPS1, BRD4, LAMTOR4, LRPPRC, PRDM10, MRPL39, CCT8, THOC3, RPS2, PPARGC1B, CDC37, AHCTF1, CDC42, MOCS3, ICE2, PDCD2, POLR3E, ZNF559, PRPF3, UROD, MRPL34, CCAR1,
AK6, CENPA, KRABD5, DDX19A, BUD13, BANP, PES1, YTHDC1, TPI1, STX18, RRP7A, TBL3, MAEA, TELO2, SMARCE1, CHMP5, ACTB, TGS1, ATP6V1C1, VPS28, IPO9, SKIC8, YEATS4, SNUPN, FGF10,
DDX11, NRF1, TARS2, NUP160, RPLP1, ZCRB1, NELFA, RBBP8, POP1, TRAPPC5, USP7, RPS27, CEP192, MED7, TMA16, SRRM2, RAD51D, ANKRD20A2P, BRF1, WDR24, SART3, NDOR1, CPSF3, MPHOSPH10, TUBGCP4,
RPL18A, MCM6, THG1L, NUP54, NUDC, RPAP2, MRPL12, SPCS2, RANGAP1, RBM42, GGTLC2, TAF1B, ATR, SUGP1, CDC40, SACM1L, KANSL2, INCENP, PTCD3, ADAT2, UBE2H, SMG5, DCTN2, ZNHIT3, HSD17B12,
MRPL18, ASH1L, PLK4, GNL3, NOP53, MED6, PKM, VMA12, ATP5F1C, HECTD1, SGO1, GMNN, WDR46, YME1L1, GGPS1, EXOSC7, LSG1, GET3, SMG7, MRPL16, ZNF207, TAF10, SF3A3, CCT6A, ZNF492,
RIOK1, PGS1, LIN54, POTEG, ZNG1B, BANF1, RPTOR, NVL, TAF2, EXOSC5, HSPE1-MOB4, DDX6, DDX23, COG4, SF3B6, SNRPB2, PAX8, MED18, SKA3, PSMC6, VPS41, BOP1, PRPF4, GINS4, POLR3C,
WDR3, HGS, CHMP7, TAF6L, CCDC174, MRPS27, DHX9, RBMXL1, BRCA1, PIK3C3, MRPL53, CHMP3, EEF2KMT, VPS33A, RGPD6, PYROXD1, SPDL1, POLR2F, VPS18, MBTPS1, AP2S1, GJA3, MCM4, CENPE, SRCAP,
MFN2, NUP62, CCT5, NSMCE1, MRPS16, GLMN, NDE1, APC, CENPT, CHORDC1, LSM4, RBBP6, DIS3, RBBP4, RTCB, CENPP, POLA2, YRDC, MEPCE, TAF8, GTF2A1, INTS14, GTF2H2C, RARS2, RINT1,
MRPL41, MYBL2, TSEN54, DDX51, AKIRIN2, ATXN7L3, STIL, PLA2G10, ACTR10, GRWD1, EXOSC3, DOLK, NUP107, ATL2, SRSF10, MRPS7, PTPA, ZNF574, UQCRH, NOL8, H3C13, VMP1, GTF2F2, ARPC4, CEBPZ,
MIOS, FAM25G, MRPL49, EMC4, RRP1, SLC35B1, PPIL2, DNAJA3, H2BC6, RPP38, VPS51, NCAPH, XRCC5, JAZF1, NOL12, MRPL27, KATNB1, TTI1, RANBP2, RPL15, SRRT, PTPMT1, OSTC, REV3L, ZBTB17,
EIF2B1, DIMT1, SFSWAP, TIMM23, MRPS24, FXN, DR1, INTS8, CFDP1, CRLS1, ZNF253, CDCA5, RRP15, MED19, KANSL1, HIRA, NCAPG2, DRAP1, SDHD, SPRTN, NAA20, LENG8, CTR9, NOL7, TARDBP,
TPT1, H2AX, XPO5, MRPL43, INTS15, COQ4, ELP2, MED28, TRIT1, ATP6V1D, PSMD8, CEP131, SUPT16H, FARSA, SARS2, DCTN3, HAUS8, TAF5, NFRKB, SETD1A, OR4F4, MRPS35, KLC2, ACTR1A, NBAS,
NUP205, EIF2B5, MRPS5, FAM86B1, KNL1, PKMYT1, CHTF8, CPSF6, CDK11A, YAE1, TEN1, NKAPD1, SYS1, MRPL38, MRPS25, CTU2, NFYC, MRGBP, METTL3, C19orf25, GMPPB, DNAJC8, ATP1A1, MRPL54, LINC03124,
TUBGCP6, BRPF1, GFER, LTV1, PRPF18, TBP, MED22, LARS1, NDUFB4, SRPRA, GLE1, STAMBP, SNIP1, TEX10, ADAT3, COX5A, E2F1, MED10, UBAP1, EPN3, YAP1, GOLGA6A, MRPL17, TTK, CSNK1A1,
NUDCD3, RMI1, LAMTOR3, RAD51C, DDX20, FAM32A, NDUFS5, PFDN5, DHX16, SEPHS2, TSEN2, INTS12, TBC1D3B, NUP155, CDC73, ABCF1, MRPS18B, DDX59, MRPS12, SNRNP40, PCNX3, COA7, FUBP1, PTPN11, TXNL4B,
DDX27, PPA2, MRPL32, TUBGCP3, BUB1, NDC1, BNIP1, AP2M1, MRPL46, RPS21, ZNF407, UTP18, MRPS14, RPL6, COX15, KAT5, PSMB1, URM1, TIPIN, KMT2D, CLSPN, HAMP, TOP1, RPF1, COX17,
PDAP1, SRP68, NHLRC2, GTF3C6, CNOT9, GTF3C1, KMT2A, TFAM, TIMM9, RTF1, SUGT1, DBF4, COPE, POLRMT, H2AC20, CEP85, TRMT5, CYC1, CASC3, SAMM50, ARHGAP29, NUBP1, RPE, DPY30, EARS2,
ZIC2, CHTF18, PGD, EXOC3, VPS36, PYM1, H2BC13, PNN, NUP214, NDUFA11, LCE1C, TADA3, EEF1B2, CWF19L2, TICAM2, NR2C2AP, PNO1, FEN1, KRTAP5-7, WDR70, DNAJC9, GOLGA8K, JMJD6, ZNF676, RCL1,
RBAK-RBAKDN, MRPL35, SNAPC4, HAUS3, RPS7, GET1, RPL7L1, SDAD1, GAK, PPIA, DCTN4, WBP1L, SKP1, TRIP13, C1QBP, BIRC6, UBE2L3, ORC5, EIF4A1, ATP6V1H, SMURF2, NUCB1, AQP7, MRPS9, C19orf53,
RTRAF, AATF, SGF29, NELFE, COQ2, KDSR, SLX9, MRPS31, HSPA14, TERF1, SEC63, UNC45A, PPIH, CENPC, H2AZ1, WDR25, MZT1, DCLRE1B, AHCY, ALYREF, C1D, GTF3C2, RPL23A, TBC1D3F, EXOC1,
KRTAP4-2, METTL17, CCNE1, ZCCHC9, EXOC4, DPY19L2, AGAP6, E4F1, MAD2L1BP, STRAP, CFD, ZNF442, YEATS2, DNAJC11, MECOM, TOE1, NUP35, RNF14, GTF3C3, UFM1, RPL36AL, CHCHD1, NPB, LENG1, PFDN4,
GTF2F1, XRCC3, EXOC5, KLF5, LRRC37A3, MAT2A, CFAP20, UBQLN4, UQCRC2, DOHH, ENO1, NOTCH2NLA, DENR, RTTN, ISCA2, ATP5PB, NUP153, H2AC4, PPP1CB, CTC1, STN1, CDC25A, OSBP, MRPL15, IFITM3,
MCM10, KAT6A, NDUFA6, BCAS2, POP4, HSF1, RPF2, HLA-C, TIMM22, METAP1, H2AC12, WTAP, TMSB10, DICER1, TFB2M, UQCRFS1, CMPK1, MSTO1, PPRC1, C9orf78, MRPL45, NPIPA1, SDHAF2, ANLN, ATP5F1A,
MRPS30, ATP6V1B2, PRKRA, POP7, NUDT4, OR1E2, MRPS22, SUMO2, DAP3, FTSJ3, CCDC59, ARMC5, OR4N2, CBX1, SEC16A, FBXW11, ARMC6, RARS1, WDR26, PC, CDK12, FARS2, DCTN1, CCNK, LIN9,
TOR2A, MED31, COX5B, RPSA, STRIP1, USP37, TUBA1C, MTG2, H2BC14, INS, MRPL2, RHOA, INTS2, HAPSTR1, WDR4, EXOC8, GABPB1, NCAPD2, GEMIN7, PUM1, NSL1, NDUFB8, H2BC4, TLN1, GOLGA6L10,
TNNT2, TUBA1B, SRPRB, POLR1E, PTBP1, RHOQ, NDUFB6, MRPL19, PSMC1, SMC5, LRRC37B, EIF4B, RREB1, THAP11, ORC4, STX4, ATP5MG, ISG20L2, ZNHIT6, NDUFB10, 729574, GABPA, LSM5, TSEN34, CFLAR,
NDUFAB1, SETD2, SURF6, UBAP2L, TOMM20, NOPCHAP1, SMC6, OR7A10, ZNF763, DDX46, UTP11, ANAPC15, MRPL13, VPS35, TMEM41B, NUMA1, MRPS10, HEMK2, SIVA1, SPATA31A6, BTAF1, GRHL2, NCAPH2, MRPS18A, COG1,
IFITM2, SRP9, PNKP, OR7D4, PRORP, ASH2L, TMEM242, SLC25A26, NDUFS1, LOC7795, ASF1B, NAF1, XPR1, NAA35, RNF40, CLK2, COG2, MRPL36, CNN2, TSLIG3B, CWC27, ACTR1B, MICOS10, MST1, PPME1,
NOLC1, GSTT2B, NOM1, AARS2, PDCD5, URB2, LAMTOR2, ZFC3H1, COIL, CCND1, RPL17-C18orf32, PWP1, SLBP, SRSF6, PDCD7, ARGFX, GLRX3, PPM1E, MOG, MRPL14, CHMP1A, SPAG5, BRMS1, GOLGA6L1, PARD6B,
NUP58, RFC4, EPOP, UQCRB, DMXL2, FNBP4, BAP1, METTL1, TIMCC, MED21, MRPL51, BCS1L, EEFSEC, GLRX5, RPL30, MRPS18C, TTC4, ZC3H18, EDC4, HUS1, PPP6R3, RPS19BP1, BTF3L4, PPIE, DPH6,
TM7SF2, PDS5A, MRPL23, POLR1H, SAP130, TPRKB, ZNF382, PGAM1, WRAP53, FAF2, PABIR1, FDXR, SEC61B, RSRC2, NAGLU, SUPT4H1, GTF2H2, EIF4G1, POLG2, ABT1, DSCC1, ELOF1, ATP5PF, NBPF3, CFL1,
INO80, MEN1, ARPC3, MCMBP, OR7A17, RNF20, WAC, CORO7-PAM16, KRTAP10-9, NUCLEOLIN, MRPL55, ACOT12, MRPL9, GTF3C5, CENPX, NAA25, BIRC2, UTP25, PSME1, TRIP12, PPP1CA, EMC2, KIF14, DNAJA1, TFRC,
MVK, RRP9, NFYB, WDR54, RAB11A, INTS13, RBX1, NFATC2IP, ATF4, FAM133B, ANAPC13, ERAL1, TM2D2, OR1D2, DDX21, ZNF14, B3GNT3, NGLY1, PDCD6, EIF2S2, ZC3H8, NSRP1, KRT10, COASY, SKA1,
ACTR3, WDR1, CHCHD2, PSMC4, KIF2C, FDX2, SINHCAF, SNRPA, ELP4, WDR83OS, LCMT1, ARRB1, MED20, SUPT3H, RRAGA, TCERG1, MCL1, EXOC2, ZNG1E, LAMTOR1, PFN1, ANKRD49, ST20, ZNHIT1, DLG1,
ATRIP, RUMY2, OR1J1, OR7G2, NDUFC2, OR5K2, CHD8, ARL4D, XRCC2, MRPS26, USE1, SDC1, USP19, TTF2, POU5F1B, GTF2H3, RNASEH2C, TIPRL, MCRS1, STRN, VRK1, SPTSSA, BCL9L, TBCE, YBX1,
STXBP3, NPEPPS, RIF1, AURKAIP1, UCHL5, ZFP69B, NDUFAF3, MZF1, HMGCS1, SPTLC1, LST1, OLFML3, PSMB7, USH1G, SSBP3, RNASEH2A, OR2T3, METAP2, TWNK, STXBP1, GCN1, UBA6, ATP5MC1, LARS2, RCC1L,
CTBP2, VPS72, SSBP1, DDX5, SLMAP, TSFM, ZNG1C, ELOA3BP, TMEM167A, GSDMA, MRPL28, USP39, WASHC3, MGAT1, PXN, ZWINT, CDRT15P3, NCKAP1, KRTAP5-9, COX10, TPP2, SLC9B1, COG8, SUDS3, PIK3R4,
NSMCE2, LSM11, HMGB1, HNRNPA2B1, TRA2B, ILK, H3-3A, MLST8, VAC14, ELOC, MDC1, EPC2, CREBBP, UBA5, UBE2O, MED25, TUBB8, PIAS1, KRAS, SIX1, GADD45GIP1, CABP4, ABCG1, ZNF816-ZNF321P, CTDNEP1,
GALP, TIMM29, FDPS, MRPL20, UTP6, ETFB, WBP1, NDUFAF8, MED24, NDUFS2, NUFIP1, BTF3, ZNF174, MRM2, SNRNP48, EMC6, PARN, PLAGL2, VEZT, MKNK1, PET117, CLASRP, TXNDC17, ANKRD36, TADA1,
AAMP, SSB, CPAMD8, PRPF39, PSMD9, ZNF254, NOC2L, OR4K1, NSUN4, ACD, MRPL40, TUBB4B, CCDC78, TADA2A, SAMD4B, DNMT1, EIF1, ZNF317, CXXC1, EGLN2, BPTF, TMEM127, KIFC2, PARS2, HSCB,
MRPL37, MSL1, DPH2, CWC25, XRN1, VARS2, MTRF1L, ALG1L1P, COG7, MT2A, WHAMM, MAP3K11, UBA52, CEP68, BICD2, WDR33, RAC1, AKIRIN1, SCNM1, MIMS1, STAT5A, XRCC1, CLCC1, FRG2, E2F6,
OR2A1, COA5, ZFP90, SPDYE2, FBLIM1, PPY, RIC1, NDUFA2, MRPL44, CAND1, TEDC2, DHX36, CYP4F11, FBXO11, TRMT6, MEAF6, CBLN1, LARP1, DHX35, GTF3C4, KLHL11, MRE11, IFT70A, SLC35G6, AAAS,
QRSL1, COX6C, ZRANB2, AGAP5, BRD8, HOXC10, DPH1, CHMP4B, SLC25A3, VPS29, CBLL1, NDUFB3, ACTG1, RAD52, HIPK1, SP2, CDC26, VCPIP1, MRPL3, ARHGEF7, DHX38, NOL11, SARNP, API5, LMNB1,
ZNF687, NDUFS8, MXRA7, NBPF11, FAM229A, ARPC2, GFM1, BRAT1, NAT8, H2AC13, TRIM49C, UBE2Q2P16, DDX1, STON1-GTF2A1L, UQCRC1, DIDO1, GATAD2A, SUPT7L, BET1, TM2D3, H2BC3, STUB1, KNTC1, MRPS28, PA2G4,
DPM2, RNF103, CHTOP, ELAVL1, THOC6, UBE2C, NFKBIE, RAB6A, EXOC7, CLPB, RAC3, MUS81, GOLGA8N, ADAR, SRF, POLR2M, MRPS2, UBXN4, C3orf38, GTF2I, TMED2, GOLGA6L6, CLDND1, ALG12, TMED8,
MYO1H, ERCC3, MTRNR2L8, TJP1, CIAO2A, NISCH, ZNF284, COX4I1, OXA1L, TAF1D, KRTCAP2, KIDINS220, H3-5, DSCR4, ZZZ3, MIPEP, RCOR1, TAF1A, RAD1, LPA, PDE4DIP, SLC4A5, RBM33, KDM8, SYT1,
ARID3B, HNRNPD, MKRN1, BRCA2, ATXN10, NPHS1, TPM4, LTB4R2, MS4A8, RPL29, PSAT1, TFDP1, ZFR, FANCM, OGFOD1, CSNK2A1, NSMCE4A, RNF123, KLHL3, PCNT, MYCBP, CEP152, GOLGA8R, SNAP29, OR4F21,
COX19, RAB18, RPL28, MRPL1, ASB4, SLC20A2, SMARCA5, REXO2, RPRD1B, PARD3, CENPU, GABPB2, CSH2, ZNF69, ZNF638, TRMT10C, ZNF728, SCAF1, NDUFA8, SPDYE1, DDI2, H2BC18, ANKLE1, CDCA3, NPIPA5,
USF2, WDR59, POGZ, DNAJB11

Cells: OAW28 (Ovary Adenocarcinoma Cell Line)
Setup: Timecourse, 21 Days
Phenotype: cell proliferation
